Gene list: ADGRL2
Species: Homo sapiens
Database: Harmonizome dataset CM4AI KOLF21J CRISPRi Gene Perturbation Atlas
Description: adhesion G protein-coupled receptor L2. This gene encodes a member of the latrophilin subfamily of G-protein coupled receptors. The encoded protein participates in the regulation of exocytosis. The proprotein is thought to be further cleaved within a cysteine-rich G-protein-coupled receptor proteolysis site into two chains that are non-covalently bound at the cell membrane. Alternative splicing results in multiple transcript variants. [provided by RefSeq, Jul 2014] (NCBI Entrez Gene Database, 23266)
Set type: gene perturbation
Association: gene-gene perturbation associations by differential expression of gene A following perturbation of gene B
Measurement: gene expression by RNA-seq

Increased expression (226):
P2RY2, CNTNAP4, KLK4, SIAH3, GLUD2, ZPLD1, UCP1, EMP1, GREM1, KEAP1, GOLGA6C, CCR7, PRR4, CETP, RBM20, TEX53, HJV, ETV7, GPRC6A, SLC25A34, KCNIP3, PDE6C, NR3C2, PARP3, S100A1,
MAP3K7CL, LONRF3, RAB41, SPINK14, IL12RB1, NRN1, FSIP2, OVGP1, FAM90A26, FOLR1, SELPLG, HBZ, COLEC10, COPZ2, PTH2, IGFL2, UMOD, HLA-DRB5, CASP4, C3orf22, HES7, DGAT2L6, DCAF4L2, SLC26A4, NUDT18,
NANOS3, SPINK4, IL22RA1, KLRK1, DNASE1L2, SACK1C, GABRA1, SLFN14, COXFA4L2, CCN6, H3-5, ELFN2, PTH1R, ST6GALNAC1, PROP1, DUSP8, OR2T8, CEACAM8, PLAAT2, ANKRD40CL, DIPK1C, CATSPERH, ACKR5, LITAFD, LRRC8C-DT,
MDFIC2, CTXND1, TRIM75, TMEM225B, SPDYE9, ADRB1, FCMR, LENG1, RASAL3, SSBP3, HAPLN2, LRTM3, OR51B6, CHRD, SNX20, LGALS7B, CDKN2C, CELA2A, BLNK, MYL10, LY6H, UGT2B4, FAM228A, ATP4B, TRMT1L,
CNTN6, FRK, IL7R, TUBA3E, TIGD3, SEC22C, TMIGD2, TBC1D26, PRR15L, P2RX6, ACTR3C, MLC1, CD8A, THEM5, OR2AE1, ANKS4B, PADI6, C8G, SYNGR4, PDCD1, FCN3, HRCT1, HPX, CD5L, ANKRD60,
FAM222A, S100Z, DRD1, LMOD3, ALDH3A1, ARR3, TMEM132E, CCL25, DSC1, PMP2, CALHM2, TRAF3IP3, HYOU1, OR4D9, SLC10A3, PODNL1, STEAP4, KCNA2, FCER1G, OTP, ITIH2, UBE2NL, MNX1, MAS1, ZPBP,
ZNF831, EPHB1, MZB1, ADGRD1, FMR1, LGALS12, CD36, MYL1, RBP4, FAM81B, B3GNT8, PRSS22, MYO1A, STAP1, STX7, USP9X, ZNF57, COMT, LTN1, UBTD2, SFXN3, TRAPPC9, EPN1, RAB11FIP4, ZNF829,
GATAD2A, KCNK12, CRYGB, DDIT3, ZNF263, ALDH3B1, NTSR1, ECE2, FOXC2, UBIAD1, DNAJC16, BRI3, LAS1L, CLEC4G, ETNK2, RAB2B, PRSS8, SNTB2, AMOTL2, CRYM, MUC16, KCTD2, RPUSD2, DDX11, HEPH,
YIPF1, TMEM91, NCOA6, STXBP2, TCHP, C2orf81, CFAP95, SCIMP, UTRN, TAFAZZIN, VEZF1, GRN, LCTL, TMEM131, SVBP, CXXC5, POLR3K, PLXNA2, CLK2, COG2, SMIM10L2A, TMEM14A, MPPE1, GPKOW, SLC17A5,
ZSCAN32

Decreased expression (116):
CD2AP, XKR9, S100A2, MTMR9, RCN2, CLDN15, COL8A1, TSNAX, TMPRSS11E, NPPC, GPD1L, SPCS2, POMGNT2, METTL25B, HLA-G, SELENON, SCTR, B4GALT4, TK1, NDUFA7, HPS4, PIK3C3, ENPP3, TMEM38B, LCP1,
IKZF3, SOST, UPB1, DAPP1, DDX53, IL18R1, TMC8, OCSTAMP, CRIP2, CPB2, PCDH8, ADAM29, GALNTL5, TRHR, CD70, C9, PCDHB9, TTC9B, JSRP1, EDN3, C1orf87, PCDHA5, TGM1, SCG2, MUC6,
LRRIQ4, TMEM86A, SHOX, RERGL, HGD, CRACR2B, ARHGEF10, SEC23B, ATM, NICOL1, TAF9, CFAP43, GLB1L2, MBD6, ANKAR, MEGF6, ARL3, ARFIP2, MLH3, NHLRC3, LOC728743, CDRT4, RPS6KA4, RYR1, YDJC,
SPRED1, BRPF3, DOCK4, MIDN, TPT1, MED21, NSL1, VSTM2B, NUP153, GFRA1, VKORC1, ASAP1, TIMM17A, UIMC1, RPA2, UBE2V1, CAMK1, NGEF, LAMA4, SHCBP1, BCKDHA, KANK4, CDIP1, LETMD1, SLC25A33,
AAR2, DOCK7, VRK3, SGK1, ADRA2B, PLEKHD1, TUBA8, HLA-DOB, RPL19, RWDD2A, PCYT1A, KBTBD8, INTS4, KLHL26, ZNF582, FBXW7
